# ZNF514

Organism: Homo sapiens
Source: CM4AI KOLF21J CRISPRi Gene Perturbation Atlas, Harmonizome

Up-regulated genes (219):
A1CF, ABCA4, ABCC9, ABHD15, ADRB1, AGXT2, AKNA, AMER3, AMN1, AMPD1, ANGPTL3, ANKFN1, ANKRD30B, ANKRD54, APC2, APOBEC2, AQP6, AQP7, ASCL5, ASGR2, ASIC4, BANF2, BARD1, BARX2, BCL6,
BCO1, BIN2, BLACAT1, BPIFB2, BTBD16, C10orf90, C1orf87, C20orf202, C8B, C8G, C9orf57, CAPN14, CARHSP1, CBLL1, CCDC166, CCDC187, CCR6, CD48, CD69, CDC42EP2, CDK15, CENPB, CHRM4, CHRNB3, CIB4,
CLEC17A, CLEC20A, CLRN1, CNR2, CNRIP1, COPB1, CPNE7, CRHBP, CSNK2A3, CST9L, CTAGE15, CTRB1, CTXN2, CXorf58, CYP3A4, DENND5A, DNAH12, DNAH3, DNAJC11, DQX1, EEIG2, EIF3CL, ENTPD6, EXOC1L, F2,
FGF11, FGF21, FIMP1, FOXN2, G0S2, GABRA1, GBP6, GBX2, GLT6D1, GPR35, GPR37L1, GRAP, GSTA2, GSTM5, GUCY2F, H1-6, H2AC19, H3C15, HAO2, HBA1, HEATR9, HEPHL1, HPX, HRCT1, HSD17B13,
IFNL4, IGIP, IHO1, IL1RN, IL4, IL9R, INSRR, IRAG2, ISLR, ITGA10, KCNG2, KCNJ1, KCNS1, KLF9, KYNU, LGALS7B, LOC114841035, LOC122526780, LOC124902436, LOC124903317, LRIG3, LRRC3, LRRC32, LRRC3C, LRRK2,
LRRN4, MAX, MBD3L3, METTL13, MGAM2, MGST3, MIP, MLYCD, MS4A3, MS4A4E, MS4A7, MTHFD2, MTMR12, MUC6, MYC, MYEOV, NCKAP5L, NDRG1, NHLRC4, NOMO1, NPIPA9, NR0B1, NUBPL, NUDT11, NXPE4,
NYX, OR2B6, OR52E5, OR52P1, OR56B2, OR5H6, OTOR, OTOS, PBOV1, PCDH10, PCDHB10, PCDHB13, PCDHGA11, PCDHGA7, PDCD1LG2, PDF, PIF1, PIP5KL1, PITPNM2, PPP2R3A, PRKAG3, PROP1, PTGER2, RHAG, RLBP1,
RNF148, ROPN1, RPRD2, SACK1H, SAMD11, SCN10A, SCN1B, SCRT2, SERINC4, SERPINB3, SGK3, SH2D7, SHE, SIGLEC7, SLC22A13, SLC28A2, SLC2A5, SLC35G6, SLC4A1, SMCP, SMIM28, SMIM36, SNX10, SNX6, SOX21,
SULT2B1, SYNM, SYT5, TAF2, TAS1R2, TFB1M, THBD, TIMM23, TLR7, TMA7, TRIM42, TRIML1, TSEN15, TSKS, TSPAN32, TXLNB, TXNDC9, VTN, ZFP36L2
